# FOXO1 SIRNA HESC HUMAN GSE94036 RNASEQ UP

Organism: Homo sapiens
Source: ChEA3 benchmark signatures
Content: genes that go up after a single transcription factor is knocked out, knocked down or overexpressed (GEO study)

Genes (293):
PLBD2, CD59, COL15A1, RAB31, C1R, SLC39A6, ERRFI1, PPP2R1B, PBX1, PRPS2, TMED10, CUX1, EEF2K, MTRNR2L8, CHPF, RPL5, PLOD1, ZNF516, DERL1, CRISPLD2, KSR1, MEST, QSOX1, VEGFA, FOSL2,
PWWP3B, CALD1, PARM1, HIF1A, CANX, TIMP3, MORF4L2, SPTSSA, APLP2, MEIS1, BPNT2, HLA-B, RPSA, EIF4B, COL4A1, CSRP1, PRKCA, HSPA5, ISLR, FKBP5, SULF2, TBL1X, FERMT2, OTULINL, CD81,
B4GALT1, CLSTN2, HDAC4, DDX17, RHOB, ERBIN, ADRA2C, NABP1, ECE1, SNAI2, RAMP1, TCF12, CKAP4, TXNIP, ATP13A3, IL1R1, SLC1A5, MT-ND4L, STIM1, PTP4A2, STOM, P4HB, SSR1, RPS4X, CHST2,
LDHA, GPR161, SERTM2, TIPARP, RPS19, P4HA2, ENG, TENT5A, COL14A1, SPARC, APOD, HLA-E, LDLR, EEF1A1, VCAN, SST, STT3A, SVEP1, RGS2, MYADM, MT-ATP8, CREB3L2, GANAB, RPL6, IL6ST,
MBNL2, BCAT1, IRS2, MT-ND2, REV3L, MT-CO2, SLC7A11, RPS8, PGRMC2, ERMP1, DUSP12, AMIGO2, SORBS1, HSPA2, HSPG2, NID1, PDE4B, CRTAP, COL4A2, MT-CYB, NAV1, MXRA7, CDH2, FSTL1, MAN2A1,
MTRNR2L12, IFITM3, BASP1, RASL10B, OSR2, TMT1A, DKK1, LAMP1, FBLN5, RACK1, XPOT, IGF2, TWIST2, RPL13A, LRPAP1, HLA-C, MBNL1, B2M, TXNDC5, ADGRG6, HDLBP, GFPT1, RPS17, ACTA2, TMBIM6,
AKAP13, SURF4, RPN1, PDGFRA, TPT1, POLR1G, TFPI, PPP1CB, CDKN1A, EEF2, TGFBI, APCDD1, RPL3, LAMC1, ABL1, MT-ND3, LMO4, RPN2, IGFBP3, PPP1R12A, SSTR1, SH3D19, FBLN1, MPZL1, PTPRM,
HAND2, SERPINE1, COL5A1, SERINC3, WNT5A, NALF1, LMAN1, ATXN1, PCOLCE, KCTD12, MT-ND5, MFGE8, RPL23AP42, FNDC3A, PIK3R1, NBL1, SPATS2L, ACO1, ELOVL5, SRRM2, CTSB, ALDH1A3, CLSTN1, PLPP3, RCN3,
MYOCD, MASP1, BTG1, CTSL, P4HA1, MT-ND1, FGF23, PCYOX1, MGST1, RPS6, MAMLD1, MATN2, WNK1, MTRNR2L1, EEF1G, MT-ATP6, NOMO1, COL5A2, COL3A1, SCARA5, TNS1, PTGS1, SH3BP5, PPIB, APBB2,
KLF10, CALU, ARCN1, MCFD2, FOXO1, CRTC3, RPS2, KLF9, FBN1, LIMS1, TBC1D2B, TFPI2, SETD7, FHL2, NOMO2, CD248, RNF24, TSKU, STAT3, FKBP10, TCEAL4, ATP2A2, ADAMTS1, ITM2B, PAPPA,
PTK7, RASL11B, RORB, SCGB1D1, RPL15, IGFBP2, SIK2, ERGIC1, RPL4, ASS1, IGFBP4, IGF1, CDC42EP3, PIP5K1C, ANTXR1, HSPB6, LTBP1, PDIA6, MT-ND4, CHD9, ABCC9, SERPING1, BSG, LITAF, ENPP1,
KDELR2, CD83, ITGA5, SARAF, TXN, C1S, RPLP0, NAP1L1, UBE2V1, TGM2, ACLY, TFRC, GALNT2, ADCY8, RYBP, OGFRL1, RPS3, MCC
